HNRNPF
Homo sapiens, CM4AI KOLF21J CRISPRi Gene Perturbation Atlas, Harmonizome

Up-regulated genes (233):
AAMP, ACY3, ADAMTS10, ADRA1B, ALDH7A1, AMIGO1, ANXA1, AOC1, APOC2, ARRDC5, ASB4, ASIC4, ATL3, ATOH1, ATP1A2, ATP5MGL, ATP8A1, AVPR1A, B3GNT3, BLOC1S5, BMX, BPIFC, C1orf87, CAMTA1, CCDC57,
CCDC9B, CCN3, CELF3, CFAP299, CFAP97, CIB4, CIMIP4, CLDN9, CLEC1B, CLIP3, COL19A1, COL6A5, CPLANE1, CREBL2, CSF1, CT55, CTAGE4, CTXND1, CUZD1, CYLC2, CYP17A1, DBX2, DCAF7, DEFB108B, DERL3,
DNAAF5, DNAH5, DNAJC17, DNMT3B, EBLN1, EDN2, EIF4A2, EMCN, EOMES, ERFE, ERICH5, ERVV-2, F2RL2, FABP1, FAM209B, FAM216B, FAM240A, FAM25G, FAM90A11, FAM9C, FANCE, FBF1, FBXL12, FGD1, FGF17,
FNDC7, GAD1, GADL1, GALNT5, GAS6, GC, GCOM1, GH1, GK3, GLRX, GLYAT, GPR22, GREM1, GRHL3, GSC, H3-5, HARS2, HAS1, HAX1, HBD, HHLA2, HLX, HMGXB4, HMX3, HPD,
HROB, HSPB9, IER5L, IL19, IL23R, IRX4, ISL2, ITGB3, ITIH4, ITPRID1, KCNE2, KCNH6, KCNJ1, KCNU1, KIF24, KLK5, LAMB4, LIG3, LITAFD, LRP6, LY6L, MAGEB2, MAGED4, MAVS, MBOAT4,
MICALL1, MISP, MMP13, MOGAT2, MS4A14, MS4A18, MS4A3, MS4A4E, MS4A5, MSX2, MUCL1, MYADML2, NCKAP1L, NLRP4, NLRP6, NMUR1, NPBWR1, NPR3, NR1H4, NSUN2, NTPCR, NUDT16, OPRM1, OR11G2, OR14A16,
PAK1, PARP3, PCDHB11, PCGF2, PDRG1, PEAR1, PEDS1, PGR, PIK3CG, PITX3, PKD1L3, PKD2L2, PLAAT2, POU3F4, PROSER1, PRR15L, PRR4, PSMA7, PSMA8, PTGER2, PTH, PYHIN1, RAB9A, RAMP3, RASSF2,
RGS7BP, RHAG, RNF148, RNF19A, ROPN1L, RORA, RTL9, S100B, SCNN1D, SERPINA10, SIGLEC11, SLAMF1, SLC17A8, SLC22A10, SLC26A9, SLC30A2, SLC35D2, SLC35G2, SLC39A14, SLC7A6OS, SMIM40, SMNDC1, SP9, SPATA22, SPMAP1,
SPOCK2, SPPL3, STMN3, SYNGR4, SYT5, TBATA, TECTA, TENM2, TM4SF20, TMIE, TNFRSF4, TPH1, TPM1, TPSD1, TTC29, TUBA3D, TYROBP, UGT2B17, USP39, VAMP3, VTCN1, WNT10B, YIPF7, ZBTB40, ZC3H11B,
ZMYND12, ZNF302, ZNF324B, ZNF347, ZNF620, ZNF835, ZSCAN9, ZXDB
